Organism: Homo sapiens
Source: Harmonizome dataset LINCS L1000 CMAP Signatures of Differentially Expressed Genes for Small Molecules
Set type: small molecule perturbation
Association: gene-small molecule associations by differential expression of gene following small molecule perturbation
Measurement: gene expression by L1000 assay

Increased expression (62):
NIBAN1, PPP2R5E, FXYD5, 1060P11.3, GCLM, MARS1, CEP57, PELI1, RPS4Y1, TFPI2, HMOX1, ELANE, HSPA13, NPTX2, HERPUD1, TTN, ABHD4, PTPRE, DDIT4, STC2, ARHGAP29, TGFBI, AMOTL2, ASNS, TES,
DDIT3, SRGN, PLIN2, TRDV3, ARL4C, PCK2, JAG1, KDM5D, ALOX5, DEPP1, ARMCX1, RTN2, AZGP1, SLC7A11, LYZ, ARG2, RGS1, HLA-DQA1, PCSK1, MAFF, SARS1, RTN1, NEB, MMP7, TRD,
WARS1, ATF3, CHAC1, TRIB3, PRUNE2, SHMT2, CAST, FILIP1L, CPE, FHL1, TNFRSF21, CAPN2

Decreased expression (26):
- AGR2 (anterior gradient 2, protein disulphide isomerase family member)
- ALDH1A1 (aldehyde dehydrogenase 1 family member A1)
- CD81 (CD81 molecule)
- FABP5 (fatty acid binding protein 5)
- FLNB (filamin B)
- GLUL (glutamate-ammonia ligase)
- HPGD (15-hydroxyprostaglandin dehydrogenase)
- ID2 (inhibitor of DNA binding 2)
- INSIG1 (insulin induced gene 1)
- LTBP1 (latent transforming growth factor beta binding protein 1)
- MAGEA3 (MAGE family member A3)
- MAGEA6 (MAGE family member A6)
- MARCKSL1 (MARCKS like 1)
- MCUR1 (mitochondrial calcium uniporter regulator 1)
- MUC1 (mucin 1, cell surface associated)
- PEBP1 (phosphatidylethanolamine binding protein 1)
- PLTP (phospholipid transfer protein)
- PPIG (peptidylprolyl isomerase G)
- PRKCD (protein kinase C delta)
- PRODH (proline dehydrogenase 1)
- RRP8 (ribosomal RNA processing 8)
- SATB1 (SATB homeobox 1)
- SELENOP (selenoprotein P)
- SERPINB3 (serpin family B member 3)
- STK39 (serine/threonine kinase 39)
- TCN1 (transcobalamin 1)

Set: BRD-K60070073_-666_MCF7_6.0_h_10.0_um
